# CRCGN017_MCF10A.TP53.M_24H:O18

Organism: Homo sapiens
Source: Harmonizome dataset Carcinogenome Chemical Perturbation Carcinogenicity Signatures
Set type: small molecule perturbation
Association: gene-small molecule perturbation associations by differential expression of gene following small molecule perturbation
Measurement: gene expression by L1000 assay

dichlorvos 11.26 um perturbation at 24 h in MCF10A.TP53.M (Carcinogenome)

Increased expression (16):
GARRE1, ACLY, ACAA1, FCHO1, HOXA10, COQ8A, WASHC5, ARSJ, RLN1, ARL4C, NTAQ1, WDR7, FGF7, PYCR3, ELAC1, DENND2D

Decreased expression (8):
HSPA8, LAP3, UFM1, SQSTM1, PLEKHA4, ANXA2, BASP1, HAT1
